# RPS20

Organism: Homo sapiens
Source: Harmonizome dataset CM4AI KOLF21J CRISPRi Gene Perturbation Atlas
Set type: gene perturbation
Association: gene-gene perturbation associations by differential expression of gene A following perturbation of gene B
Measurement: gene expression by RNA-seq

ribosomal protein S20. Ribosomes, the organelles that catalyze protein synthesis, consist of a small 40S subunit and a large 60S subunit. Together these subunits are composed of 4 RNA species and approximately 80 structurally distinct proteins. This gene encodes a ribosomal protein that is a component of the 40S subunit. The protein belongs to the S10P family of ribosomal proteins. It is located in the cytoplasm. This gene is co-transcribed with the small nucleolar RNA gene U54, which is located in its second intron. As is typical for genes encoding ribosomal proteins, there are multiple processed pseudogenes of this gene dispersed through the genome. Two transcript variants encoding different isoforms have been identified for this gene. [provided by RefSeq, Apr 2009] (NCBI Entrez Gene Database, 6224)

Increased expression (1000):
ITGA7, AAAS, LRRC27, LRRC26, SFTA2, BOC, NDEL1, FAM151B, GRID2IP, ZW10, BCL3, GPR149, TSPAN15, PDXP, SLA, NOTCH4, ZNF658, WDR17, LOXHD1, PFN4, LHX4, NID2, CPXM2, ACOT11, MARS2,
SIGLEC10, EPOR, FCRLB, CHST14, PLD6, SCNN1D, FGF1, AMN, CYP3A5, RWDD2A, IGSF5, NEIL2, GADD45G, HLA-DOA, SERPINI2, MSR1, PROK2, FBXO40, SIAH2, ALKBH3, FAM219A, IL15, MROH9, MROH7, DAB2,
HCLS1, ENTPD5, CCDC22, APBB1, TRIM58, TNNI3K, FOXJ2, MIEF2, JAK3, JAKMIP3, NRM, CNKSR2, ICAM3, HHLA1, EFCAB8, EBLN2, ATP2C2, TFB2M, PRDM4, GRIN1, SLC25A51, KLHL27, MANEA, TBK1, ZFP69B,
PLA2G4B, CLK2, TMEM150A, SPATA33, OMG, CNBD2, SNN, PDGFRL, B4GAT1, ENDOD1, STMND1, ADAMTS8, TPK1, AP1S3, VPS9D1, PATE2, SLCO5A1, VSIG10L, ANKRD7, ANKRD2, TRAM1L1, A1CF, FAM114A2, UBTD1, PPP1R3F,
INPP5K, KCTD4, ANGPTL1, CDYL2, GPR171, SIAE, EPPK1, OR14A2, ARL4D, SMTN, KHK, SSPN, MAFG, CEP41, SNAI3, SETD9, ZNF563, ALDH8A1, EXOC6, TTPAL, ITPRIPL1, SLC2A10, OSMR, ZNF263, GMPPA,
PLXNA4, ETV3, ATP2A1, ASGR1, ASGR2, MPZ, HYDIN, HIPK4, TMEM128, ZNF696, ZNF341, STX4, PLK4, TRIM41, PRSS36, CYTL1, SYNGR3, CR2, BCHE, SLCO1B1, TMEM214, CANT1, KIF20A, C3orf22, ESPN,
SGK3, HINFP, RET, PLEKHB1, KCNMB3, ARHGAP11B, CROT, FAM86B1, CNN1, CLEC11A, CBLC, C6orf58, NUDT7, EPHX2, PRKAB1, PAX6, LRCH4, FN3K, AP1M1, NME6, ZBTB48, PPP1R1A, IL5RA, TBX15, C1orf226,
QPCTL, PNMA1, IGLON5, ACVR1C, PKP3, PON3, PON2, THAP9, DDIT4L, KREMEN2, IKBKB, KITLG, LRRTM3, AGMAT, EPAS1, ADGRE2, BMF, GLS2, E4F1, C1orf53, CARD10, TXLNB, SLC2A4RG, HLX, SIX5,
LTC4S, PET117, BAD, ARHGDIG, ZNF597, ZNF432, MLLT1, DDX60L, PTPRB, PANX2, ARAP1, CRLF1, POLR2J2, RHOBTB1, PRRG3, MFSD2B, SH3PXD2A, LYSMD2, SMARCA2, SLC22A25, CXCL17, FAABTP, DTX4, IL27RA, ZNF777,
CFAP43, OSCP1, TOPBP1, TMEM179, FOXI3, ZFP2, C2CD2, RECQL4, NPIPB11, ADPRM, CASKIN2, GPR87, SLC35A5, SLC35A2, SLC41A2, HSD11B1L, SLC22A1, HSPA12A, SPATC1, LMTK1, ZNF441, RAB3D, EMILIN2, ASB8, GCK,
DECR2, GIPR, CNIH3, CNIH2, STX1A, UNC5CL, SPIB, TKFC, RIPOR1, MELTF, RIOX1, RETREG1, SLC49A4, PGGHG, PWWP3B, HEXD, ATPSCKMT, CRYZL2P-SEC16B, NOTCH2NLA, POU2AF3, ETFBKMT, IQCN, TMEM269, SPDYE21, H2BC18,
SPMIP8, LINC02560, B4GAT1-DT, PRIM1, ZNF391, SLC25A12, NIPA2, SEC31A, HOMER3, ULK4, ZNF418, TAC4, RRP7A, RUFY2, URGCP, DHX34, CBY1, BCAP29, SETDB1, ZNF521, BZW1, RRM1, SRRM3, SNX24, COQ4,
METTL1, SRC, TSR2, CCDC191, PCED1B, ANKRD36C, KAT7, ATP5F1C, RASA2, TBCA, ABHD12, GSTA4, HLA-DQB2, HOXA11, LRRC23, CCDC170, RIIAD1, GOLGA8N, GOLGA8H, CT45A1, SNAP91, SBSPON, TEX26, TEX22, SYT3,
SYT7, KRTAP1-5, GBX2, ADAM12, CNRIP1, CPN2, CASQ2, ABI3, KRT32, KRT37, IL21, PLA2G2A, OR8J2, SERPINB8, SERPINB7, GLIPR1, MAGEL2, PDX1, IGIP, KRTAP3-3, MYADML2, NKX6-2, LGALS12, PBLD, NXF2B,
MOBP, MOB2, CALY, NFYC, CCNI2, SH2D1A, C16orf46, LYPD2, CALCOCO1, CD27, PSG2, PSG3, TMEM247, CTAGE8, OR8B3, OR8B8, LOC101929614, SLC38A3, SLC38A8, IDI2, PGR, SOSTDC1, TRABD2B, GPR68, PNLIP,
USP18, XIRP1, SCUBE2, SCUBE3, TAPBPL, CRYBA1, ITGB3, TAAR8, ARHGEF37, BEAN1, LRP3, CALR3, C8A, FSHB, AQP12B, PABPN1L, MUC7, KLK9, TEX11, SFRP5, UNCX, SIAH3, P2RX1, ZCCHC18, TIPE1,
LOC102723971, MS4A1, DSC1, IL40, OR2F1, SERPINA6, SERPINA9, GAGE13, ANP32D, MUC17, ZNF420, CCDC181, CCDC183, WNT7B, TMEM139, FOXE1, CRHR1, SCGB1D1, C2CD4D, LOC728743, CGB8, SMR3B, GABRR1, TRIM55, TRIM50,
HSD17B1, HSD17B3, CLEC4D, TCP11X1, CDH16, OR4A16, HTR1E, TMED6, HKDC1, PKDREJ, FBP2, TNP2, TNP1, TMEM204, SLC6A17, ADAM7, KLHL40, PRM1, PRM3, TBC1D10C, RIMS3, C2orf66, RARA, LCN2, LCN9,
DNAJC12, CPSF4L, KRT222, PKHD1L1, OR9A4, PRSS1, PRSS3, ARR3, CYP2C18, SPANXN2, BTNL3, KCNS2, OR2M4, CTAG1B, FATE1, SERPINB12, UBQLN3, TNF, UBQLNL, KRT38, SPIRE2, CERKL, AMIGO2, CLDN34, ZFAND2A,
SLC13A2, PHLDA2, ERICH4, CNPY1, IBA57, IGFBP3, IGFBP1, GAB4, ARHGAP20, ABCG2, ZNF132, KCNK3, NEUROG1, BIN1, IL17REL, RPA2, TP53AIP1, APOB, CCDC54, FBXO32, TTBK1, TIGIT, NEK5, EPYC, STAB1,
PMP2, JMJD7, ZP4, SPAG11A, MAGEA11, PLA2G4F, OR8H2, RASGEF1B, ONECUT2, OMP, ZNF479, PTPN3, ZMYND12, TCF21, PDCD1, TMEM52, ZNF679, PRSS57, BPIFA3, NRN1L, SLFN12L, DHRS7C, WDR72, DEFB116, DEFB118,
DMBT1, CALML3, CALML6, CALML5, IER5L, RUFY4, KMO, MAPK11, FZD1, ANKRD39, SLC24A5, PAOX, SUN3, GPER1, NUTM2F, TIMP4, NRBP2, ADGRF5, SLITRK1, OR2V1, FUT6, FUT3, MMP7, USP38, MAN2B2,
LRRC74B, CYP2J2, CD84, RBKS, ANKRD1, FTMT, SLC28A1, BIN3, CCDC166, NNMT, C10orf95, TMPRSS13, LYZL1, ST18, SLCO1C1, PSG11, ADRA1B, TTC34, MLKL, PPP1R3C, INPP5E, NXF2, UAP1L1, ANGPTL6, TMEM215,
SERPINC1, OR51I2, GPR174, CREB5, ASCL1, DEFB125, ICAM2, NRG1, CLEC2A, GHRH, OR6B2, OR6B3, ANKRD30A, PITX3, PITX1, MMRN1, TSSK1B, KAT2A, ACADM, ZC2HC1B, CD22, FXYD2, CCR10, OR52A1, HIGD1B,
HOXB8, HOXB5, OR4C45, TMEM221, TPH2, OR4X2, SCIN, KRTAP4-4, FGF5, NPB, TECTB, KRTAP5-8, KRTAP5-9, MC2R, NWD1, CFAP58, RTP5, PRR22, TNFSF4, TPPP, MYL5, SPTB, CHRNB4, PODNL1, OR4P4,
BRPF1, BEGAIN, ITGB1BP2, CLCN1, CLCN5, GALR2, RNF133, EIF1AD, PRDM12, MPI, TAS2R19, TAS2R13, ATOH8, OR8S1, IL2RG, MMP27, MMP20, COLQ, STOML1, TREML4, COQ6, BRICD5, SETSIP, RFX6, OR5V1,
GNRH1, NPIPA3, FERD3L, TMEM121, S100A3, LONRF3, NUDT13, LGI1, LGI3, OC90, CX3CR1, NEUROG2, GAGE12E, PRSS35, CLEC5A, TTLL9, TTLL8, HEPACAM2, TTPA, RLN3, CRH, KCNE3, PPIAL4D, PARP10, KCNIP2,
MOGAT2, ACTL7B, FBXW9, TDRD9, OR13C4, NOTUM, INS, INA, SFTPD, SFTPB, SFTPC, STRA8, SUSD3, TNFAIP2, OR13D1, SERF1A, SLC39A5, TRIM73, CA6, GIMAP8, GIMAP6, CCDC85B, GPR21, GPR25, C19orf67,
ASPA, C1GALT1C1, GRIA2, SLC30A8, RSPO3, OLFM3, ESRRB, ASB10, MSC, LILRB2, CEP295NL, SULT1A2, GFAP, TCL1B, SYCP3, BMP8B, KCNJ5, GHRL, RNF43, MUC5B, LMO1, TMEM171, TMEM100, CCL2, CCL1,
CCL8, FREM3, KRCC1, CSH2, ZBTB45, TRPC6, TNFSF15, KRT23, DEGS2, TNNT3, CDNF, CILP, OR5K3, TNNI2, SLC35G3, SLC35G4, INSM2, ATG9B, UGT1A4, OR2A42, MGAM2, CD160, TSGA13, NRTN, KRTAP10-9,
MAGEA6, MAGEA4, NANOS2, CYP2E1, CABP4, PRICKLE3, SPINK6, PTGES, CD200R1L, ADAM32, PTX4, RAI2, ZNF200, OR5C1, RXFP3, NIPSNAP3A, COLEC11, ZSCAN5B, AKR7L, USP29, FGD2, SLC5A9, SLC6A4, ASB15, NR1H4,
LRRD1, NAPSA, ALK, CYB5R2, INHBE, CD4, CD274, ABCC9, IFNA5, HMGCLL1, COX4I2, GPR75, CFHR1, TARP, COL19A1, PRLHR, P2RY8, USH1G, ZNF98, TAS2R39, BPIFA2, OR2A5, OR2A7, ZNF439, ACTL9,
ACTL10, FOXD4, PCDHA2, PCDHA4, PCDHA5, CDX4, NKX2-3, TMEM9B, KLHL30, MTNR1B, MTNR1A, PRB4, GDA, SLC16A5, RHOXF2, IFIT2, GGTLC3, WDR31, STAR, IRF6, SERTAD4, NXPE4, FAM43B, SCN4A, PEX12,
FPGT, KCNG2, KCNG4, GAST, SCN10A, POMZP3, CALCR, PSAPL1, MEOX1, ULBP2, ULBP3, HCN4, NPIPB9, SCRT1, KCNAB3, KCNAB2, AWAT2, TPTE, ZNF772, SMIM10L2A, ZNF25, SLAMF1, ZAN, SLC9A3, ARHGEF38,
MOB3A, CFAP45, C1QL1, SEMA3G, ZNF257, C1QTNF8, PRR19, IFNL3, LSP1, ARMS2, EXOC3L1, APOLD1, MS4A13, ID4, BARX1, RGS20, C7orf57, CLEC17A, MTMR11, PTCHD3, PLD4, ALG10B, ADIG, OR2D3, GPR88,
UBTFL1, FASLG, TMEM117, ROPN1, PRG3, LTF, CSF3, CDKL3, FAM107A, TUBA4B, RNF186, CSAG3, CSAG2, OR7D2, GATA3, ARL14EPL, HTR3A, C15orf62, TRIM49B, KCND3, OR8G5, UGT2B7, NGEF, SELL, SMTNL2,
RTL1, TSPAN1, ZNF440, OR5M1, XKR7, DOK2, C10orf53, TTR, ASB6, OR52K2, SLC25A2, IGSF22, ACSL5, PROX2, TMPRSS5, ANO7, COL3A1, SSX2B, NOMO2, SLC2A4, C20orf202, TBC1D3H, TBC1D3L, PKD2L1, CASZ1,
ELOVL3, DUSP9, HEY1, KCNQ4, KIR2DL3, BNC1, CXCL13, TRPC7, VN1R4, VGLL3, CNNM1, GPR35, ZAR1, ZNF728, TNFRSF11B, LINGO4, OR6N2, OTOS, PDE4A, FAAH, ERVW-1, ACAP3, SLC7A10, CAVIN2, GOLM2,
GPAT3, ACP3, SELENOS, HTD2, PCNX3, PYDC5, SMIM38, NSG2, DNAI7, SHISAL1, OPRPN, HJV, CFAP300, RTL5, DYNLT4, MARCHF9, ERFE, ODAD2, H1-8, NFILZ, PPDPFL, CLEC20A, GPR15LG, GNG5B, H4C11,
CFAP97D2, TMA7B, SMIM44, CIMAP1D, CIMIP3, TMT1A, NR4A1AS, AGA-DT, TNS1-AS1, MAP2K5-DT, IL6ST-DT, LINC02893, DUT-AS1, WASL-DT, LNC-LBCS, C3orf85, SCYGR10, TMSB15C, CIMIP4, SPATA31H1, SCYGR7, SPMIP9, SPMIP11, OR9H1, SAXO3

Decreased expression (650):
KANTR, MON1B, TRIAP1, MINDY3, TRAM2, MEGF10, RMDN1, COPS7B, MPC2, AGGF1, KCTD10, GDE1, EXOSC2, CNOT4, CLCC1, BNIP2, RARG, RNF170, DIS3L, CRAMP1, CD58, CLTCL1, NHEJ1, RNASEH2B, MIGA1,
PAM, MYSM1, PAGR1, MIS18BP1, HMMR, INTS5, BACH2, SPP1, ZYG11A, SPNS1, TCEANC2, TTC8, TMEM41A, DGKZ, COG1, NPAS1, ZNF595, ENO2, HEBP1, PRKCG, TST, GINM1, HECW1, FADS3, GLA,
ZNF672, NBPF3, FBXO44, MVP, ZNF425, FAM193B, WDR83, MPPE1, TIGD5, MGRN1, SLC16A7, ESYT1, BACE2, LRRC37B, CEBPG, ZNF16, IAH1, MLLT11, CAV3, AS3MT, PYCR2, RGL1, MICAL1, PRIMPOL, FBXO3,
RNF19B, MNS1, REL, ZNF362, CGRRF1, POLD4, CYB5D1, TMEM8B, CITED4, ETAA1, GPR37, MRPS18A, DLST, CSK, ADORA2A, EDC3, F8, LANCL1, RGS5, CEP44, SLFN5, CENPS, TBL3, SLC35H1, KATNIP,
GGA3, BEX5, IRX2, TEDC2, ACAD9, U2AF1L4, SHANK3, KMT5A, H1-4, ADA2, NKIRAS1, PLCD3, FXYD6, RALB, ZNF865, ENHO, OSGEPL1, OSTM1, ANKRD9, RPRD1B, C2CD3, MTFR1L, RASSF1, ZNF32, GPSM3,
AIM2, FBN1, MMP11, TCN2, CLVS1, TXNRD2, MICB, TYW1B, TXNDC5, HIKESHI, SORCS1, SMAD1, NUP42, TUBGCP2, HMGXB3, CD320, GIPC1, NUDT1, PHF13, DOCK9, ZNF235, NOTCH3, RMI1, DCAF11, NSF,
SIRAL1, RMND5B, C2orf68, DYNC2I2, APAF1, UVSSA, C1orf54, PLPBP, NAA16, PPP1R12B, ETV4, PIK3CB, COPE, MED6, PSMG3, AGO1, PPFIBP1, GARRE1, SPOP, PDHX, LIN7C, PIK3R4, CSNK1G2, PIGX, KATNAL1,
USP28, MRPS33, PALLD, CYP2S1, RDH11, CREBRF, PTCHD4, FBXL18, MAST2, HEPH, XTBD1, PPM1E, CWF19L1, VCP, GPAA1, PRKCB, FGGY, PPP1R7, RRP1B, GRIN2B, POGLUT1, RAB23, NELFCD, PSME4, PTPRN2,
ZBTB26, ITPR3, NR2F6, SLIT2, DYRK2, PHF12, GRK2, MAGOHB, RIOK2, GPRC5B, RCC1L, EPRS1, DEF8, MICOS10, JADE3, METAP1, TIMELESS, STEAP3, DNAL1, MACC1, CENPL, ARMC10, EMC9, MSH6, ZNF562,
PPP4R2, FEM1B, FBXO25, MIMS2, GFOD2, ACIN1, RITA1, CYB5R5, GOLGA3, SLCO3A1, SLC33A1, TMEM63A, SIX4, UQCRC1, FMN1, LYRM4, MECP2, SLC30A1, CEP68, CDC45, SPIDR, PPP1R10, FN3KRP, RAP2A, AREL1,
SMUG1, SIKE1, TMTC3, ENOPH1, TRIM13, SCMH1, HMGCL, CPNE1, HERPUD2, TXLNG, RAB11FIP2, DCP1B, GABPA, TTLL4, PFDN1, POLR2E, SMS, COPG1, NUDCD3, CDKN1B, LARP7, SIN3A, ARF4, RPS6KA6, ARF1,
RRAGB, PARM1, ATF6, TACC1, PTPRD, BBS9, TOR1A, COX11, KIAA0930, PPP2R3A, ZSWIM6, MAZ, TMEM18, PTH2R, NRDE2, PAQR3, CDH2, BMP2K, CUEDC2, INCENP, STOM, EXOSC5, GAB1, TPCN1, EXT2,
BLVRB, GPBP1, EAF1, MAT2B, CAMKMT, TNFRSF10D, AVL9, GEMIN7, ITPRIP, CAPS2, FAM204A, GPC2, EXOSC9, CMTM6, NCOA5, HS3ST3A1, ACAA1, AP1S1, PYCARD, YWHAQ, UBA1, HS3ST5, USP16, GTF2H3, BCL2L12,
FAM120C, CANX, BAG2, DAZL, RAP1B, CEP120, CDO1, WDR77, RRP9, SPTBN2, MRPL48, GIT2, SERINC2, GNB1, NPTN, EGLN2, NIT2, SKA1, RANGAP1, KCTD9, SLC4A1AP, ADAM15, DTNBP1, DCAF15, SLAIN2,
MAGT1, TRPM7, FCHO2, PTPN12, MCL1, ODC1, SPIN3, TCF12, SAMD4A, SEC14L2, PTGIS, TBC1D15, ALKBH2, MCRS1, MMS19, ESYT2, DNAJB5, PRKD3, ZDHHC3, SERPINB6, C5orf22, GNB2, AKR1B1, M6PR, MYNN,
ELOC, HSPG2, MAN2A1, EIF1AX, PGM2L1, POLR2L, ZNF771, MBOAT1, FRMD6, SPDYE3, NDUFS3, CEP290, CFAP20, TRIM65, MRPL38, FYCO1, ZNF852, NEK2, SH3BP2, ANK1, GLMP, NBPF11, SETBP1, FAM199X, UBXN2B,
DMAC2L, DHDDS, RPAP1, RPS6KB2, PDLIM7, CLHC1, ZNF737, C11orf98, HAGH, ZSCAN18, SIPA1L2, KHDC1, ALG14, VLDLR, TBP, TMEM11, TTC31, GCLC, ZNF787, SLC6A16, INO80E, CEMIP, PSRC1, ZNF429, PEA15,
BIVM, FAM91A1, SMIM11, ZFX, ETNK2, GALK1, C16orf95, GRIPAP1, ARHGEF10L, MUC3A, ZSCAN25, FAM217B, NELFB, FAM228B, ZBTB39, PIGS, TMED7, OSBPL6, ARGLU1, RCC1, ENPP1, SH3GLB1, DYNC2H1, KIF5B, USP22,
CD59, NFXL1, MRPS10, PSMA6, ZNHIT6, UHMK1, BCL2L13, KIAA1328, PDIA5, PRPF38A, TMEM205, CCDC88A, DIP2B, SRI, UHRF2, OGT, PCM1, TUBG1, MGAT4B, PRPF8, RHOBTB3, GLT8D1, CENPN, LEPROT, LZTS3,
LRRC9, RTL10, PABIR1, BICRA, SNAPIN, NRAS, CFAP69, VAT1L, SLC12A6, UBN1, ESPL1, DAP, LRP4, HROB, TECPR2, FBF1, EGF, CAV1, PLEKHG2, ANAPC13, MARVELD3, TRIM36, CDK11B, GALNT8, RSPO4,
ZBTB2, ADAMTS3, IDH3B, RANBP10, CEP76, ABAT, POLA2, MRPL39, CHST7, NPW, PAK1, RBPMS, NHSL1, AFF1, ELAVL2, KPNA2, NUP98, ATP6V0A1, RND2, ZBED11, AAGAB, ADGRL1, KLRG2, CPNE8, MIX23,
FEM1C, ARL6IP5, ZNF195, PRPF18, EPB41, JMJD1C, ECPAS, SACK1D, CADPS, ASB1, ABHD17A, AFMID, SRA1, HIC2, COQ8A, CCDC107, ZNF280C, PHF6, KRT8, ARHGAP44, DNPH1, PCSK5, SKA2, UBE2D1, TGFBR1,
LCLAT1, G3BP2, MRPS27, MTCL1, ZFP36L1, ICE1, PPA2, SERPINE2, PRRC2C, FGD4, METTL2B, SPRY1, TPMT, C1orf122, NFX1, RBFA, CLTA, DMKN, CUL4A, COTL1, INPP5F, CKS2, ATF7IP, SNX9, GNAI2,
ABL2, THSD4, BCKDHB, DOCK1, POC1A, TMEM126A, SLC35E2B, CCDC12, PPIP5K2, EPB41L4A, CACUL1, MTMR1, EXOSC4, ZNF346, DEXI, AIFM1, MTRF1L, PINX1, FBXL13, CCAR2, PSME2, CDC42EP2, GNS, TBC1D8, PERP,
HIVEP2, HOOK2, KCTD8, DIAPH1, MGME1, UGGT2, PELP1, UBAP2L, XPO7, RSF1, AAMP, TUBA1B, PSMD4, TMED9, NAV2, GPM6A, FGFR2, NOP56, MLF2, POGZ, RAB29, GPS2, ZNF12, SLF2, NIT1,
ELAC2, MCCC1, PPIE, PPP2R1B, CTSC, CSTB, GPC3, PPP3R1, INSR, RIF1, AHCYL2, ZNF638, PUS1, LEPR, TMEM38B, GPR63, PEX7, MXI1, CALML4, RGS9, NAT10, HMCN2, DNAJC6, TIMM22, BMPR2
